Set: Crispr Non-Canonical Nucleosome Baf GSE129846 2
Species: Mus musculus
Database: Enrichr library RNAseq Automatic GEO Signatures Mouse
Study: GSE129846
Set type: genes differentially expressed between conditions of a GEO RNA-seq study

Up-regulated or higher (250):
Aars1, Abce1, Abcf2, Adarb1, Adgrl1, Ak2, Apex1, Arid5a, Armcx4, Asb2, Asns, Atad3a, Atf4, Atic, Atp2a2, Atp5f1b, Atp5mc1, B4galt5, Bcat1, Bop1, C1qbp, Cad, Calr, Ccl3, Ccl4,
Ccr8, Cct3, Cct5, Cct7, Cct8, Cd24a, Cd82, Cdk6, Cdkn1a, Cluh, Cnbp, Cpox, Cse1l, Ctps1, Cxcr6, Cyc1, Cyp11a1, Ddb1, Ddx1, Ddx21, Ddx56, Dkc1, Dut, Eef1g, Egln3,
Egr2, Eif3b, Eif3c, Eif4a-ps4, Eif4a1, Eif4g1, Eif5a, Eif6, Eno1, Etf1, Etv6, Ezh2, Farsb, Fkbp4, Frmd4b, Ftsj3, G3bp1, Gars1, Gart, Rgs16, Gfi1, Gm10053, Gnl3, Gpm6b, Gpr65,
Gspt1, Gzma, Gzmb, Havcr2, Hells, Hk2, Hnrnpa1, Hnrnpab, Hsp90aa1, Hsp90ab1, Hspa5, Hspa9, Hspd1, Hsph1, Hyou1, Iars1, Ide, Ifng, Ifrd2, Il10, Il12rb2, Il1r2, Il24, Impdh2, Ints4,
Ipo5, Ipo7, Irf4, Irf8, Itgal, Itpr1, Jcad, Jun, Kcnk5, Las1l, Lif, Lilrb4a, Lilrb4b, Lpxn, Lrrc59, Lta, Map3k20, Mapkapk2, Mars1, Mat2a, Mcm2, Mcm3, Mcm5, Mogs, Morf4l2,
Mrto4, mt-Atp6, mt-Nd3, Mt1, Mt2, Mthfd1, Mybbp1a, Myo10, Nars1, Nat10, Ncs1, Nefh, Nek6, Nhp2, Nkg7, Nme1, Nme2, Noc2l, Noc4l, Nolc1, Nomo1, Nop2, Nop56, Nop58, Npm1,
Nr4a3, Nsun2, Nucleolin, Nup85, Nup93, Odc1, P4hb, Pa2g4, Pabpc4, Pdcd1, Pdcd11, Pdia6, Penk, Pes1, Pfas, Phgdh, Pim3, Pla2g12a, Plek, Polr1a, Polr1b, Ppan, Ppia, Pprc1, Prmt1,
Prmt5, Prpf19, Prpf31, Psat1, Psmd1, Psme3, Ptma, Lars1, Ran, Ranbp1, Rars1, Rbpj, Rcc2, Rgs1, Rpl10, Rpl15, Rpl7l1, Rpn1, Rps2, Rps26, Rrp12, Rrp1b, Satb1, Sdad1, Sema4f,
Sema6d, Sema7a, Serpine2, Set, Spp1, Shmt1, Shmt2, Slc19a1, Slc25a5, Slc35g1, Slc3a2, Slc7a1, Slc7a5, Smim3, Smox, Smyd5, Snu13, Srgn, Srm, Ssrp1, St13, Stat5a, Stip1, Sub1, Tars1,
Tbrg4, Tbx21, Tcp1, Tfdp1, Tfrc, Tg, Tgfbr3, Tgm2, Thop1, Tnfrsf8, Tnfsf8, Tomm40, Trim28, Ttc39c, Tuba1b, Txn1, U2af1, Uba1, Uhrf1, Utp20, Xpot, Yars1, Ybx1, Ybx3, Zbtb32

Down-regulated or lower (250):
Spn, Gna15, Tmem71, Cdc25b, Saraf, Nin, Itih5, Slc39a10, Arid4b, Dock11, Il6st, Ifi209, Macroh2a1, Kmt2e, Tcp11l2, Itga6, S100a6, Jak1, AI467606, Socs3, Dock2, Crebrf, Sell, Zc3hav1, Zbp1,
Cd27, Gbp5, Smpdl3a, Anxa2, Frmd5, Rnf213, Il18r1, Slc12a6, Tmem63a, Chd3, Ltb, Arhgap31, Gimap3, Cbx7, Itgb7, Myadm, Pbxip1, S100a10, Tecpr1, Arap2, Ipcef1, Slc38a6, S100a4, Serinc3, Arhgef18,
Rin3, Vps13c, Btg2, Dgka, Ndrg1, Pim1, E2f2, Klhl24, Arid5b, Usp28, Ifi27l2a, Crip1, Arhgap45, Arhgef3, Lbh, Epsti1, Arhgef1, Ptprc, Nipal3, Lsp1, Stk10, Gnaq, Ssh2, Gvin2, Lrrc32,
Khnyn, Cmah, Matk, Bin2, Pde2a, Stk38, Zscan29, Ecm1, Gbp6, Ccr5, Xdh, Tgfbr2, Epcam, Ablim1, Cd52, Gbp3, Ahnak, Vsir, Dtx3l, Niban2, Txnip, Aldoc, Oas3, Rapgef6, Osbpl5,
Lfng, Ms4a4b, Ripor2, Tut7, Cyp2s1, Peak1, Add3, Arhgap4, Ptpn9, Mef2d, Igtp, Stom, Ncoa2, Gvin4, Ppp1r9b, Tspan32, Ifi203, Rcsd1, Heca, Ctdsp2, Shisa5, Macf1, Pglyrp1, F2rl1, Prkcq,
Mov10, Pik3ip1, Tsc22d3, Sptbn1, Spata13, Arhgap25, Slamf6, Ighm, Uba7, Gvin-ps6, Trib2, Cd48, Mxd4, Gbp2, Fyb1, Wdr82, Trp53inp1, Ep300, Il17ra, Tnfrsf1b, Ypel3, Tlr1, Bcl2l11, Kif21b, Samd9l,
Asxl1, Klhl6, Ccs, Osbpl9, Arl4c, Tspoap1, Mxd1, Kbtbd11, Cd8a, Nsd3, Dennd1c, Rere, Irf2, Myo1f, Foxp3, Arhgef11, Tpm4, Atp2a3, Klf2, Mndal, Parp14, Mtmr3, Ppp1r12a, Plec, Rasgrp2,
9930111J21Rik1, Wnk1, Tgtp1, Abcg1, Ifitm1, Akap13, Ppm1l, Ift80, Lrrc8c, Gvin3, L1cam, Ifitm3, S1pr1, Hsd11b1, Ms4a6b, Ube2h, Selplg, Ikzf2, Atf7ip, Zfp292, Niban1, Cnn2, Gramd4, Sike1, Bach2,
Drc1, Slc43a2, Rasa3, Lats2, Pcyt1a, Ifngr1, Gvin1, Rigi, 9930111J21Rik2, Resf1, Trim30a, Atp10d, Selenop, Zfp395, Iigp1, Itga7, Kat2b, Nbeal2, Tmem64, Irgm2, Ankrd44, St6gal1, Samhd1, Sp100, Prkd2,
Pglyrp2, Cep97, Elovl5, Gm2a, Dnah8, Fxyd5, Irf1, Flna, Gbp4, Rnaset2b, Zfp652, P4ha1, Il18rap, Adamts10, Gbp7, Ly6e, Ccr2, Pnrc1, S1pr4, Rsrp1, Rgs14, Cdkn1b, Acvrl1, Pink1, Syt11
